Gene list: CPC018 ASC 24H-ch 55-10.0
Species: Homo sapiens
Database: Enrichr library LINCS L1000 Chem Pert
Set type: genes differentially expressed after treatment with a drug or compound
Resource: https://clue.io/

Up-regulated or higher (77):
- TMCO1 (transmembrane and coiled-coil domains 1)
- RPL18 (ribosomal protein L18)
- SPACA9 (sperm acrosome associated 9)
- ARID4B (AT-rich interaction domain 4B)
- CD81 (CD81 molecule)
- ANKRD12 (ankyrin repeat domain 12)
- CDKN2D (cyclin dependent kinase inhibitor 2D)
- CYP2R1 (cytochrome P450 family 2 subfamily R member 1)
- EP300 (EP300 lysine acetyltransferase)
- GUCY1B1 (guanylate cyclase 1 soluble subunit beta 1)
- ACTG1 (actin gamma 1)
- NREP (neuronal regeneration related protein)
- CBL (Cbl proto-oncogene)
- CCND2 (cyclin D2)
- MELK (maternal embryonic leucine zipper kinase)
- CLN3 (CLN3 lysosomal/endosomal transmembrane protein, battenin)
- SYNGR3 (synaptogyrin 3)
- ZNF586 (zinc finger protein 586)
- CDYL (chromodomain Y like)
- TCF3 (transcription factor 3)
- AQP1 (aquaporin 1 (Colton blood group))
- CD209 (CD209 molecule)
- PTK2B (protein tyrosine kinase 2 beta)
- HSPH1 (heat shock protein family H (Hsp110) member 1)
- CD40 (CD40 molecule)
- BNC2 (basonuclin zinc finger protein 2)
- HEG1 (heart development protein with EGF like domains 1)
- ITCH (itchy E3 ubiquitin protein ligase)
- HLF (HLF transcription factor, PAR bZIP family member)
- FKBP1A (FKBP prolyl isomerase 1A)
- PDHX (pyruvate dehydrogenase complex component X)
- SMC1A (structural maintenance of chromosomes 1A)
- FAM149B1 (family with sequence similarity 149 member B1)
- CRYGC (crystallin gamma C)
- DICER1 (dicer 1, ribonuclease III)
- AKT3 (AKT serine/threonine kinase 3)
- HSP90B1 (heat shock protein 90 beta family member 1)
- ANAPC5 (anaphase promoting complex subunit 5)
- PPIL2 (peptidylprolyl isomerase like 2)
- SGF29 (SAGA complex associated factor 29)
- APBB2 (amyloid beta precursor protein binding family B member 2)
- AUP1 (AUP1 lipid droplet regulating VLDL assembly factor)
- CRY2 (cryptochrome circadian regulator 2)
- EOLA1 (endothelium and lymphocyte associated ASCH domain 1)
- B3GALT1 (beta-1,3-galactosyltransferase 1)
- APEH (acylaminoacyl-peptide hydrolase)
- BAIAP2 (BAR/IMD domain containing adaptor protein 2)
- MLLT11 (MLLT11 transcription factor 7 cofactor)
- INF2 (inverted formin 2)
- GYS1 (glycogen synthase 1)
- DDX18 (DEAD-box helicase 18)
- HESX1 (HESX homeobox 1)
- PKP3 (plakophilin 3)
- UGDH (UDP-glucose 6-dehydrogenase)
- MYO1F (myosin IF)
- HTR5A (5-hydroxytryptamine receptor 5A)
- NOX4 (NADPH oxidase 4)
- MAPKAPK5-AS1 (MAPKAPK5 antisense RNA 1)
- AKAP13 (A-kinase anchoring protein 13)
- EAPP (E2F associated phosphoprotein)
- BLNK (B cell linker)
- BSPRY (B-box and SPRY domain containing)
- EHD1 (EH domain containing 1)
- ACSBG1 (acyl-CoA synthetase bubblegum family member 1)
- ACAA2 (acetyl-CoA acyltransferase 2)
- AMIGO2 (adhesion molecule with Ig like domain 2)
- DCLK1 (doublecortin like kinase 1)
- BLOC1S1 (biogenesis of lysosomal organelles complex 1 subunit 1)
- ALDOB (aldolase, fructose-bisphosphate B)
- FBXO24 (F-box protein 24)
- FUT1 (fucosyltransferase 1 (H blood group))
- ASIC2 (acid sensing ion channel subunit 2)
- AMZ2 (archaelysin family metallopeptidase 2)
- PMM2 (phosphomannomutase 2)
- MAPRE3 (microtubule associated protein RP/EB family member 3)
- IGHM (immunoglobulin heavy constant mu)
- BICD2 (BICD cargo adaptor 2)

Down-regulated or lower (38):
HTT KCND3 MRPL24 CACNG5 EFCAB14 CYP2A7P1 TRIM13 ARSD PTPRF SLC25A16 PDE4DIP PMS2P5 ARMH3 ATP9A AIMP2 COL19A1 IDH3B DSG2 LINC00588 IGF2BP2 ANAPC5 ZSCAN2 HBS1L CHD7 ATP6V0C
NTRK2 CACNG4 CIB2 CORO1A CDK2 APRT SKP1 ZSCAN18 COPS8 DNAJC9 SPP1 PTPN21 NEU2
